Gene list: CPC014 A549 6H-BRD-K69852452-10.0
Species: Homo sapiens
Database: Enrichr library LINCS L1000 Chem Pert
Set type: genes differentially expressed after treatment with a drug or compound
Resource: https://clue.io/

Up-regulated or higher (121):
HEMK1, AMZ2, GLP2R, HIGD2A, HTR2C, AP2S1, PTMA, NREP, JPT2, CFH, DDB2, EN1, EDEM3, IGSF9B, HSPG2, VWA7, TBC1D1, HNF4G, MELK, ARHGAP35, SUB1, TAF4, ARHGEF3, FBLN1, PRCP,
PKP3, GDI2, NABP1, AGGF1, PHGDH, ACLY, CAPN10, FSCN1, ADH5, SPACA9, LOXL1, PPP1CC, B9D2, NOTCH1, KLHL21, DICER1, NCR3, DSN1, LAP3, PTK2B, HSPH1, GAPDH, KDM4C, ATP6V0A1, ADRA2C,
ADRA1A, HNRNPAB, FOXC2, HSD17B11, ANKRA2, RNH1, DBH, BAP1, YJU2, XK, HLF, ARL6IP1, CAPN11, TLCD3A, ATG4B, ILK, BSPRY, ARHGAP33, CALM3, ASRGL1, PPFIBP1, CD6, CYLD, HFE, HDGFL3,
AKR1B1, CHRNA9, APOE, ACTG1, LILRB3, RPAIN, STIMATE, JUN, HNF4A, NR0B2, APBA1, EML3, NQO2, C5, EZH1, DCAF11, C11orf71, NSMAF, RITA1, MNAT1, AQP1, SLC5A6, MAP4K5, ZNF586, CCL25,
CSHL1, PPP1R9A, PDGFRL, ADCYAP1, REG1CP, MPIG6B, RHOV, HSP90B1, HIGD1B, NUSAP1, ERG, IGHM, HNRNPA3, DDX28, UBE2C, CEP72, PNOC, BEX4, NUDT7, HTR3A, ARHGAP32

Down-regulated or lower (103):
ZNF839, CDC14A, CPNE6, ZSCAN12, PIK3R4, CD164, ZNF93, ADCK2, OXCT1, ASB1, BBS7, ZZEF1, RHPN1-AS1, CAPNS1, RTN2, CLPP, SNHG20, EHMT1, CD33, RPAP1, ARHGEF40, CDK1, ADO, BHLHE40, BIN1,
POLR1HASP, C2CD2, IPO13, DNPH1, ZSCAN16, DPY19L2P2, GABBR1, HTRA2, CASP3, IL1R1, GNAT1, CDKN2D, KDSR, ZNF83, NOC2L, CASKIN2, DEGS1, CD209, ALDH7A1, ELP5, CD47, CACNB1, ERAP1, ZP2, AKT1,
RAC2, DAG1, CNOT7, STAT5B, EGFR, ADCY2, KNOP1, KCNQ3, B4GALT1, AKR1C3, EYA2, ACAA2, TOX4, HLA-DRA, JMJD6, BCLAF1, CMPK1, CPNE3, ARFGAP1, ANAPC5, ACOT7, ACTR5, CCL5, ZNRF4, COPZ1,
PRKCI, NR1H2, DAXX, NALF2, LPGAT1, BRD4, HESX1, NRAS, DUSP7, POP4, ZNF821, CHRNG, C2, ZNF84, FDFT1, HROB, ZNF10, APBB2, IGF2BP2, COPB2, ZRSR2, CAND2, BAD, XBP1, ZYX,
ARHGEF17, ARMH3, LSR
